Csf2Rb Astrocyte Eae B6 GSE129773 1
Mus musculus, Enrichr library RNAseq Automatic GEO Signatures Mouse

Study: GSE129773
Set type: genes differentially expressed between conditions of a GEO RNA-seq study

Up-regulated or higher (249):
Ldb3, Gjc1, Nbl1, Gja4, Tbx18, Erbb2, Klf12, Unc5b, Prob1, Lin7a, Tbxa2r, Hemk1, Vstm4, Maob, Cdc42bpa, Trpc3, P3h3, Alx3, Art3, Nts, Ybx2, Myo6, Sdc2, Dync1i1, Antxr1,
Stxbp4, Tmem47, Cc2d2a, Ano1, Mcam, Serpinh1, Gpx8, Ephx1, Dll4, Adcy6, Ncam1, Arhgap42, Mrc2, Tshz1, Slc26a10, Cox4i2, 2310022B05Rik, Rcn3, Gstm5, Gpr37l1, Cd151, Atp13a5, Stox1, Thap3, Ephx3,
Cttnbp2, Slc30a10, Ggt5, Gm13889, Zic1, Klhdc8b, Pmm1, Slc1a4, Rgs6, Gprc5c, Smad5, GM15662, Prelp, Parm1, Cd248, Fam107a, Gpc3, Il34, Mustn1, Pcdh18, Pierce2, Gucy1b1, Arap2, Fam8a1, Col12a1,
Ptpn9, Brinp2, Mt3, Ogdhl, Cdh11, Tmem107, Mylk, Ajuba, Slc12a2, Ccdc157, Olfml1, Hspb8, Neo1, Tmem45a, Egfr, Rarres2, Casq2, Fabp7, A430033K04Rik, Spaar, Mboat2, Dalrd3, C1s1, Egflam, Lcat,
Ift20, Cgnl1, Rhbdf1, Gpc6, Mageh1, Tprg1l, Lynx1, Irag1, Elovl2, Hey2, C1qtnf1, Nrep, Tfrc, Arhgef17, Ndrg2, Hhatl, Klf15, Tmem132b, Naalad2, Gng11, Arhgef25, Slc6a1, Dmwd, Zfp462, Higd1b,
Hs6st2, Pcdhga2, Spry1, Coxfa4l2, Pard6g, Copz2, Pik3r3, Cdkn1c, Rcan2, Mmd2, Uchl1, Fads3, Klhl13, Ddit4l, Ogn, Kbtbd11, Ptprk, B4galt2, Kctd1, Acsl6, Mpdz, Gper1, Gpr153, C1qtnf2, Frzb,
Cspg4, Lrig1, Enho, Des, Hecw2, Cecr2, Habp4, Cdh2, Sema5a, Lama4, Faxc, Kcnj8, Wipf3, Arl2bp, Dkk3, Stard13, Ntn1, Lrrc49, Map9, Bcar1, F3, Serpini1, Mxra8, Dbp, Ift43,
Gfra2, Vasn, Grm3, Zbtb4, Cyp2j6, Plce1, Ace2, Wasl, Pcdh1, Adgra2, Lamc3, Rab40b, Gucy1a1, Aspn, Ednra, Slc6a11, Scd2, Mcee, Pitpnm2, Ackr3, Klhdc2, Igf2, Ccdc80, Gjb6, Gfra1,
Tbx2, Rbpms2, Ybx3, Mgst3, Heyl, Slc38a11, Tspyl4, Arhgap32, Smim1, Col27a1, Suds3, Tspan15, Mllt3, Pth1r, Sema6d, Plac9, Cmbl, Slc6a20a, Tcaf1, Slc6a13, Pde4c, Marveld1, Ecm2, Pygm, Or51e2,
Ndn, Lix1l, Rtl8b, Dclk2, Rab3a, Zic4, Plxdc1, Itga7, Cisd1, Hrct1, Ccdc34, Cacna1h, Nr2f2, Pde5a, Il17d, Ppfibp2, Tia1, Ggt1, Bcan, Nrarp, Pla1a, Lama2, Mamdc2, Mgll

Down-regulated or lower (250):
Psap, Capza2, Cd5, Rasal3, Ptgs1, Jpt1, H2-K1, Fcgr2b, Ctss, Hexb, Grn, Lpar5, Adam10, Lamp2, Stab1, Gsap, Apobec3, Plcb2, Scpep1, Rasa3, Nfe2l2, Edem2, Frrs1, Nhlrc3, Lair1,
Nop56, Cln8, Fnip2, Ptpn6, Abhd12, Lgals8, Taok3, Gna13, Vsir, Iqgap2, Nfatc1, C1qc, Nipa2, H2-Aa, Neu1, Rasa4, Etv3, Mpeg1, Mob1a, Kcnk13, Ewsr1, Slc29a3, Tnfrsf1b, E2f1, Ubash3b,
Irf5, Mfsd1, Unc93b1, Ikbkb, Slc35b4, Ints12, Apoe, Ms4a4b, Lgmn, C3, Phka2, Synj2, Zfp595, Nceh1, Cd83, Foxp3, C1qa, Olfml3, Cyba, Irf8, Gtf2h1, Capg, Cd74, Actr3, Itgam,
Atp6ap2, Niban3, Csf1r, Ifngr1, Trim11, P2rx4, Cmtm3, Litaf, Hk2, Slc15a3, Fcer1g, Erp44, Ppp1r15b, Csf3r, Npc2, Apobec1, Rhoq, Msn, Ppm1h, Ctsh, Cmtm6, Tpd52, Rps6ka1, Sirpa, Hsd17b12,
Rin2, P2ry12, H2-Ab1, Lgals3bp, Gm38158, Hexa, Lyn, Acsl5, Prkx, Spcs3, Sema4d, Man2b2, Ptpn1, Ctsc, B4galt1, Ube2j1, Sgpl1, Serp1, Dock8, Rassf2, Elf4, Nckap1l, Anxa9, Cd68, Dock2,
Coro1c, Plagl2, Ctsz, Slc7a8, Ehbp1l1, Rac2, 1600014C10Rik, Slc16a6, Prkcd, Tapbp, Slc8b1, Psen1, Nup58, Hpgds, Plek, Jarid2, Arid5b, Mindy3, Ctsb, Akr1c13, Naa60, Fermt3, Cd22, Ncf1, Mob3a,
Arl8b, BC003331, Ptpro, Sorl1, Naglu, Hcst, Naga, Slc37a1, Tlr6, Myo1f, Stard3, N4bp1, Washc5, Camk1d, Man2b1, Plp2, Fyb1, Hif1a, Cx3cr1, Ctsd, Tbc1d5, Tyrobp, Zeb2, Ifi30, Prmt2ip,
Ccdc86, Stk10, Arpc1b, Pik3cg, Trem2, Il10ra, Gusb, Csf2rb, Slc35b2, Usp12, Lcp2, Ccr5, Cnnm4, Evl, Sh3bgrl3, Gas2l3, Tgfbr1, Lipa, C3ar1, Shkbp1, Cmpk1, Zfp263, Gltp, Cd300a, H2-Eb1,
Cxcr3, Jun, Gm2a, Clcn7, Pld4, Syngr1, Blnk, Clec9a, Cnpy3, Mgat4a, Inpp5d, Rab43, Cyth4, Ifnar1, Gm12435, C1qb, Cyria, Dennd4b, Eif1a, Nfatc2, Gm9794, Dennd1c, Ddi2, Arhgap25, Taf13,
Ly86, Entpd1, Rps6ka4, Lcp1, Laptm5, Elmo1, Acot9, Pld3, Daglb, Acap1, Lag3, Fmnl1, Rgs10, Dhrs3, C1ra, Lpcat2, Prex1, Selplg, Tmem119, Tgfbi, Mdm2, Cd52, Cd38, Gbp9, Bltp3b
